Gene set: Cbl 70Z Y371S Stable GSE121176 1
Species: Mus musculus
Database: Enrichr library RNAseq Automatic GEO Signatures Mouse
Study: GSE121176
Set type: genes differentially expressed between conditions of a GEO RNA-seq study

Up-regulated or higher (250):
Ier5l, Sema7a, Tubb5, Mybl2, Ly6e, Trim8, Cdc20, Cd34, Slc16a13, Tubg1, Oaf, Nop2, H1f0, Gsto2, Pold1, Rps6ka4, Cdca5, Cavin3, Grb14, Gtf3c5, Tubb6, Sipa1, Mtcl1, Sertad4, Lrwd1,
Akr1c18, Spry4, Rangap1, Fosl1, Nhsl3, Itga6, Lrig1, Lgals1, Atg9b, Pelp1, Ube2s, Hmga1b, Cd200, Nup62, Lrp8, Coro1c, Tnfaip2, Emp1, Xtbd1, Rhbdf1, Uhrf1, Dact3, Ddx56, Eif5a, Angptl2,
Uaca, Agtr2, Stn1, Sh3kbp1, Septin9, Lig1, Ngef, Ctsl, Hspa12b, Troap, Slc14a1, Tubb4b, Ptges, Dusp6, Git1, Lpcat4, Tmsb4x, Etv4, Gm4735, Parvb, Rgmb, Scara3, Bpgm, Inf2, Kmt5a,
Ccnd1, Ank, Cspg4, Twist2, Arhgdia, Inka1, C3, Cdc25b, Kif2c, Plp2, Gpr149, Rcc2, Vars1, Mthfd1, Mcm10, Rbpj, Hmga1, Fhl3, Pfkl, Sema5a, Spred3, Mrpl12, Eno1, Mvd, Efhd2,
Arl4c, Slc25a10, Tenm4, Etv5, Cdt1, Ahcyl, Hirip3, Gpi1, Capg, Sms, Rtkn, Limd2, Ruvbl2, Fbl, Arhgef40, Arhgap22, Itgb7, Tkt, Clip2, Cyth3, Cnot3, Rgs16, Mcm5, Chaf1a, Odc1,
Vim, Endod1, Mcm7, Cck, Espl1, Ccbe1, Ptgr1, Etv1, Fam171a1, Gpc1, Foxc2, Pxn, Scrib, Tpm3, Fdps, Pkp4, Sf3b4, Plk1, Cdk20, Sipa1l3, Cdca8, Lmna, Tcf3, Eif2b2, E2f4,
Me3, Csrp2, Stra6, Dyrk3, Triobp, Kat2a, S100a10, Gsto1, Papss1, Tm4sf1, Pla2g7, Hmga2, Upp1, Metrn, Ercc1, Tcf19, Prkar2b, Smyd5, Msln, Pfkm, Ankrd13b, Lamb1, Hmgb2, Niban2, Dab2,
Dusp9, Spp1, Pola2, Pak1, Pimreg, Esd, Dusp5, Mcm2, Ipo13, Alcam, Pa2g4, Tk1, Cdk6, Cebpd, Klra4, Mybbp1a, Nolc1, Epb41l1, Slc22a23, Slc35e4, Raver1, Tuba1b, Ubqln4, Sorcs2, Pkm,
Rgma, Pkn3, Efnb2, Rin1, Socs1, Pik3r5, Gng8, Chtf18, Dock8, Tgfb1, Pals2, Cd44, Clcf1, Fxyd5, Kcnn4, Ubtd1, Crabp1, Fkbp4, Rarg, Incenp, Sox9, Grwd1, Tead4, Mmp9, Casp3,
Mgst3, Slc29a1, Cytip, Phc2, Acat2, Dok1, Tnfrsf12a, Dkk2, Mmd, Sf3a2, Tomm40, Mcm3, Lgr6, Tuba1c, Actb, Pgd, Loxl3, Aqp1, Cp, Itga5, Capns1, RP23-220F20.2, Pgs1, Nmt2, Foxp4

Down-regulated or lower (250):
Vgll3, Sema3f, Fbln2, Akap12, Igfbp4, Dhrs9, Cacna1g, Dlk1, Atg16l2, Clip4, Adam9, Phactr1, Fkbp14, Rasl11a, Cacna2d1, Nrp1, Lgr4, Foxf2, Armcx3, Ogt, Lgalsl, Ksr1, Thbs2, Cemip, F3,
Trp53inp2, Slc1a3, Anxa8, Sowahc, Rgs4, Tmem263, Cited2, Top2b, Abcg2, Pakap, Rcan2, Mxra8, Sox5, Svep1, Rnf144a, Med12l, Cdon, F2r, Ly6c1, Agt, Serpinh1, Osgep, Sbsn, Cdc42ep3, Mfap5,
Ccser2, Tsc22d2, Dclk1, Ms4a4d, C1ra, C4b, Acta2, Npnt, Has2, Usp12, Adm, Tbc1d8b, Cdsn, Siglecg, Plat, Itga11, Rnf150, Aspn, Serpine1, Pawr, Prss23, Etl4, Gm12424, Nherf1, Pde8b,
Vcam1, Rnf13, Nuak1, Cd109, Pak3, Ctxnd1, Col5a1, Lox, Thbs1, Fgf7, Gpr176, Steap2, Aldh1a1, Cacna1a, Rock1, Ablim1, Mtus2, Pdgfrl, Arid4b, Mdfic, Tob1, Tcp11l2, Sec23a, Tnn, Tmem123,
Nbl1, Plau, Ddr1, Slc12a2, Tmem59, Nectin2, Zfp503, C1s1, Ccdc80, Lrrn4cl, Brinp3, Npr3, Clk1, Lrp6, Igsf10, Twsg1, Ppp2r5a, Mmp14, Foxp1, Cyp2c55, Col10a1, Impact, Adamts5, Adamts1, Dock11, Igf2,
Mustn1, Emb, Rnase4, Slc44a1, Vdr, Fnip1, Pfkfb3, Tagln, Prnp, Adam23, Pten, Slc38a2, Nadk2, Mapkapk3, Pdlim5, Pkdcc, Ogn, Prickle1, Grem2, Plpp3, Pwwp3b, Klhl24, Nid2, Uso1, Papss2,
Lgals9, Rb1cc1, Cd24a, Nsg1, Il1r1, Dpep1, Fam13c, Hgf, Bmper, Dact1, Tmem106b, Anpep, Shc2, Wfs1, Fmn1, Lxn, Ptx3, Fam114a1, Ptprk, Cyp1b1, Arhgap29, Atad1, Erbin, Palld, Pde3a,
Sparc, Crocc2, Slc35f5, Tnfrsf11b, Pla2g4a, AW551984, Bmpr1a, Fndc3b, Gm14749, Fgfr2, Ca5b, Rpl30-ps9, Pros1, Timp3, Fstl1, Snx18, Dio2, Aoc3, Magi3, U90926, Dlc1, Rin2, Id2, Ly6a, Col4a5,
Col1a1, Daam2, Fbln5, Cdh11, C1qtnf6, Smoc2, Col5a2, P2rx3, Plpp1, Jade1, Atp1b1, Ryk, Dysf, Rhoq, P2ry14, Col12a1, Masp1, Colec12, Cyp26b1, Cdc50a, Cdo1, S1pr1, Zfp36l1, Cacng7, Ikbip,
Fzd1, Ccpg1, Fkbp7, Cxcl12, Azin2, Naaa, Vcan, Col1a2, Tgfbi, Man1a, Adamts2, Heg1, Mtss2, Ccn5, Rasl11b, Dlg1, Osmr, Dpt, Tmem119, Lamp2, Bmf, Dlg2, Pdzrn3, Amotl2
